Organism: Homo sapiens
Source: Enrichr library LINCS L1000 Chem Pert
Set type: genes differentially expressed after treatment with a drug or compound
Resource: https://clue.io/

Up-regulated or higher (115):
- FLNA (filamin A)
- SLCO5A1 (solute carrier organic anion transporter family member 5A1)
- ALOX5AP (arachidonate 5-lipoxygenase activating protein)
- CLCN7 (Cl-/H+ antiporter 7)
- FOXF1 (forkhead box F1)
- DDAH2 (DDAH family member 2, ADMA-independent)
- CEBPD (CCAAT enhancer binding protein delta)
- EZH1 (enhancer of zeste 1 polycomb repressive complex 2 subunit)
- HACL2 (2-hydroxyacyl-CoA lyase 2)
- ATP2A2 (ATPase sarcoplasmic/endoplasmic reticulum Ca2+ transporting 2)
- CNKSR1 (connector enhancer of kinase suppressor of Ras 1)
- EPN2 (epsin 2)
- GRM4 (glutamate metabotropic receptor 4)
- GAS1 (growth arrest specific 1)
- PROS1 (protein S)
- DYNLL1 (dynein light chain LC8-type 1)
- AMDHD2 (amidohydrolase domain containing 2)
- SOS2 (SOS Ras/Rho guanine nucleotide exchange factor 2)
- CCDC144A (coiled-coil domain containing 144A)
- NOL3 (nucleolar protein 3)
- AASS (aminoadipate-semialdehyde synthase)
- GNAT1 (G protein subunit alpha transducin 1)
- PPP2R3C (protein phosphatase 2 regulatory subunit B''gamma)
- PLS1 (plastin 1)
- KLHL20 (kelch like family member 20)
- ADO (2-aminoethanethiol dioxygenase)
- BABAM2 (BRISC and BRCA1 A complex member 2)
- PKP3 (plakophilin 3)
- HTRA1 (HtrA serine peptidase 1)
- APBB2 (amyloid beta precursor protein binding family B member 2)
- SIRT3 (sirtuin 3)
- ATP2B1 (ATPase plasma membrane Ca2+ transporting 1)
- ALDH6A1 (aldehyde dehydrogenase 6 family member A1)
- ERG (ETS transcription factor ERG)
- CA14 (carbonic anhydrase 14)
- APOE (apolipoprotein E)
- MARS1 (methionyl-tRNA synthetase 1)
- GYPA (glycophorin A (MNS blood group))
- INVS (inversin)
- TCF12 (transcription factor 12)
- PAFAH1B1 (platelet activating factor acetylhydrolase 1b regulatory subunit 1)
- SHTN1 (shootin 1)
- ATF7IP (activating transcription factor 7 interacting protein)
- CDK19 (cyclin dependent kinase 19)
- OAT (ornithine aminotransferase)
- ATP9A (ATPase phospholipid transporting 9A)
- GSTM1 (glutathione S-transferase mu 1)
- JPT2 (Jupiter microtubule associated homolog 2)
- PKIG (cAMP-dependent protein kinase inhibitor gamma)
- MIA2 (MIA SH3 domain ER export factor 2)
- INF2 (inverted formin 2)
- ZC3H7B (zinc finger CCCH-type containing 7B)
- PTPRC (protein tyrosine phosphatase receptor type C)
- ME2 (malic enzyme 2)
- ABCC8 (ATP binding cassette subfamily C member 8)
- UBE2J1 (ubiquitin conjugating enzyme E2 J1)
- HTR5A (5-hydroxytryptamine receptor 5A)
- GTF2F1 (general transcription factor IIF subunit 1)
- DCTD (dCMP deaminase)
- PTPRB (protein tyrosine phosphatase receptor type B)
- EPS15 (epidermal growth factor receptor pathway substrate 15)
- CENPS (centromere protein S)
- CASP6 (caspase 6)
- EIF3M (eukaryotic translation initiation factor 3 subunit M)
- DUSP7 (dual specificity phosphatase 7)
- CDC14A (cell division cycle 14A)
- ADH5 (alcohol dehydrogenase 5 (class III), chi polypeptide)
- GNAI3 (G protein subunit alpha i3)
- DTX3 (deltex E3 ubiquitin ligase 3)
- PTPN2 (protein tyrosine phosphatase non-receptor type 2)
- NPRL3 (NPR3 like, GATOR1 complex subunit)
- ARHGEF3 (Rho guanine nucleotide exchange factor 3)
- DGKE (diacylglycerol kinase epsilon)
- NUP210 (nucleoporin 210)
- CST8 (cystatin 8)
- ADCYAP1 (adenylate cyclase activating polypeptide 1)
- MNAT1 (MNAT1 component of CDK activating kinase)
- DOCK6 (dedicator of cytokinesis 6)
- BRD3OS (BRD3 opposite strand)
- PRKAG2 (protein kinase AMP-activated non-catalytic subunit gamma 2)
- AKR1C2 (aldo-keto reductase family 1 member C2)
- CFLAR (CASP8 and FADD like apoptosis regulator)
- ADD3 (adducin 3)
- ZWILCH (zwilch kinetochore protein)
- WWC2 (WW and C2 domain containing 2)
- DDIT4 (DNA damage inducible transcript 4)
- P2RY13 (purinergic receptor P2Y13)
- EYA2 (EYA transcriptional coactivator and phosphatase 2)
- CFH (complement factor H)
- ATRX (ATRX chromatin remodeler)
- WSB1 (WD repeat and SOCS box containing 1)
- CTNNA1 (catenin alpha 1)
- CUL5 (cullin 5)
- CDK8 (cyclin dependent kinase 8)
- CD84 (CD84 molecule)
- ZWINT (ZW10 interacting kinetochore protein)
- CLCNKB (chloride voltage-gated channel Kb)
- LAP3 (leucine aminopeptidase 3)
- FLT1 (fms related receptor tyrosine kinase 1)
- PADI3 (peptidyl arginine deiminase 3)
- AIRIM (AFG2 interacting ribosome maturation factor)
- TRAPPC6A (trafficking protein particle complex subunit 6A)
- MEF2C (myocyte enhancer factor 2C)
- ZNF329 (zinc finger protein 329)
- HEXA (hexosaminidase subunit alpha)
- MOG (myelin oligodendrocyte glycoprotein)
- CACNA2D3 (calcium voltage-gated channel auxiliary subunit alpha2delta 3)
- ACKR4 (atypical chemokine receptor 4)
- HLF (HLF transcription factor, PAR bZIP family member)
- C6orf47 (chromosome 6 open reading frame 47)
- BAIAP2 (BAR/IMD domain containing adaptor protein 2)
- KCNK5 (potassium two pore domain channel subfamily K member 5)
- DNMT3L (DNA methyltransferase 3 like)
- ICOS (inducible T cell costimulator)
- CCL18 (C-C motif chemokine ligand 18)

Down-regulated or lower (152):
ABHD2 ACOT13 ADAMTS7 ADAMTS9 ADGRA2 ADM ADRB2 AEBP1 AKT1 ALDH18A1 AMH ANKRD36BP2 AP1S1 ARAP3 ARHGAP26 ARHGEF10 ARL4A ARMC8 ASIC3 ATG3 ATN1 ATP2B2 ATP2C1 ATP5MJ ATP6V0A1
ATP6V0A4 ATP6V1D ATP9A AURKA BAD BLOC1S1 BSPRY BTN3A1 C6orf62 CACFD1 CALU CAPN2 CAPZB CCL5 CCNC CCNH CCPG1 CD164 CD320 CD33 CD47 CD84 CD86 CDK14 CDKL5
CDKN2D CETN3 CHD3 CHKA CHKB CHMP6 CIAO3 CLDN9 CLK4 CNGB3 CNOT4 CNTLN CNTN5 COA1 COBLL1 COL2A1 COL5A1 CRISP3 CRK CRNN CTTN DAXX DCAKD DEGS1 DENR
DLGAP1 DOT1L DSP DUSP3 DZIP3 EED EGFR EHF EIF3K ELAVL2 ELK4 ESRRA FERMT2 FOLH1 FUBP1 GABRG2 GALR3 GAS6 GK GM2A GNPDA1 GPR107 GRK3 GTPBP4 GUCA2B
GUCY1A2 H2AC8 HAO2 HCG4 HGF HLA-DRA HLCS HMGCS1 HNRNPC HSPA1A IL1B IL27RA INAVA JMJD6 KCNJ5 KDELR2 KIF14 LAGE3 LINC00652 LSR MACF1 MAPRE3 MYL9 NALF2 NREP
OPLAH OXCT1 PAFAH1B3 PLEKHH3 PRKACA PRR5 PSME2 PSMG1 QTMAN RAI14 REEP4 RPL39L RRP12 RXYLT1 SHB SLC25A46 SMNDC1 SNHG20 SPTAN1 STAT5B STXBP1 TGFBR2 TIMM17B TRAPPC13 UBE3B
WASF3 ZC2HC1C

Gene list: CPC002 VCAP 24H-norethynodrel-10.0
